# SPSB3

Organism: Homo sapiens
Source: Harmonizome dataset CM4AI KOLF21J CRISPRi Gene Perturbation Atlas
Set type: gene perturbation
Association: gene-gene perturbation associations by differential expression of gene A following perturbation of gene B
Measurement: gene expression by RNA-seq

splA/ryanodine receptor domain and SOCS box containing 3.  (NCBI Entrez Gene Database, 90864)

Increased expression (376):
LTB, MAPK8IP2, CHRNA4, OTOA, ACTG2, LMO1, HEPHL1, LBHD1, OPRL1, GYPE, HES7, DEGS2, GRXCR2, ZBTB47, OSR2, OLFM3, SH2D7, CEP295NL, AADACL3, KCNJ2, PAX2, CACNA1A, EPHX4, TM4SF1, NOXO1,
FPR1, TANC2, ARHGDIG, SCARA5, GPR75, SIX1, HRH4, CD7, CHADL, IZUMO3, KLRK1, PTX3, NXPH4, FABP1, ZEB2, DNASE1L3, LYST, PVRIG, MFAP3, FLI1, MYO16, MYO1G, CPLX1, RAC2, MLF2,
ATG4A, REM2, C2orf78, MYL7, MAS1, RPH3A, RTP1, NWD1, NR4A3, TLDC2, LHX1, PRSS22, CAPS, TAS2R10, NT5E, TNIP3, REN, RFPL3, PTGFR, ZNF792, SFTPB, F7, OR2AJ1, KIAA2012, FAM229A,
TTLL2, CRIP1, PRSS36, CX3CR1, C8orf74, TMEM121, GPR101, PITX2, NCAN, CIMAP1B, FCMR, TMEM196, ASB4, ASB9, SAG, ABCC11, C1QTNF9B, PLCZ1, RASD2, OR52E5, LIPT2-AS1, CCDC42, PRDM7, F5, HTR3E,
HTR3C, TEP1, LY6K, C9orf43, SPRR2A, SHISAL1, CFAP119, CABCOCO1, RTL5, CATSPERZ, MINDY4B, ACP7, H2BK1, EEF1AKMT3, SMIM38, TRPC7, CD300LF, C2orf72, USP6, H1-1, SNU13, TTLL13, EPOP, PXDC1, ABCB11,
PANX2, TEX101, TSGA10IP, DSG1, C3orf80, OR8D4, ACTA1, GOLGA6L4, CLDN2, C1orf87, COX7A1, ZNF436, IL12RB1, PCDHA4, PCDHA5, IL15RA, MTNR1B, GDA, OR2AT4, SCRT2, LENG9, CCR4, GSC, ATP2B3, ABHD15,
TAS1R1, PNPLA1, ASIC4, TCF24, MYOC, DMBX1, PRKCI, LEF1, SH3TC2, PLCB1, PRRT4, FAM186A, LSP1, LOC390937, PRG2, FOXP2, SLC7A9, BPIFB4, F2RL2, TP53I13, HSD17B1, IRGM, COX6A2, ENTPD8, DNTT,
SIAH3, KLK14, COL6A5, RHBDL1, HK3, MAP6, SLCO2B1, VSTM1, JSRP1, KLF5, UTS2R, ITGBL1, LRRC43, SEMG1, HAMP, PSAP, TUBA8, EDN1, DNAH10, EFCAB5, DQX1, KCNS1, AQP4, NUTM1, TSLP,
ESPNL, TIGD6, FGR, CFAP61, IGIP, FAIM2, GLIPR1, BHMT, CDC42EP3, ARHGAP40, PPP1R27, PLA2G5, EOMES, NPY2R, SLC17A6, ZNF837, BTG4, GOLGA8K, GCNT7, EIF4E1B, SEZ6L, NMBR, MYADML2, MXRA5, TF,
ZGLP1, SPHKAP, B4GALNT2, PRSS38, NR5A1, GPR68, HSD11B1, AKR7A3, TCAP, FLRT3, SIPA1, RIBC2, LGALS14, C4orf36, NKX6-2, UPK2, DUSP26, KCNH4, LRRC74A, OR56B1, KCNJ10, POU5F2, CBFA2T3, CHRM1, GH2,
VTCN1, KCTD4, SLC38A11, DAND5, DDX4, NUTM2G, AQP1, ITPK1, SYTL3, TSKS, LRRC38, LY6G5C, FRMPD2, PADI1, RTN4RL1, CACNA2D4, BCAS1, NAT16, PPP1R3G, OR10G3, LAMP3, ACKR1, PLA2G4D, DCAF12L2, DBH,
JAM3, GABRD, TBPL2, P2RX7, DES, CHRDL2, C5orf46, HP, OPN1SW, APOH, CDCP2, FCN1, GAB2, TAS2R31, SAXO5, NPAT, MAIP1, KCTD8, WDPCP, NOTO, CEL, C8orf82, U2AF2, RECQL4, ACTR6,
H4C8, PIANP, SEC24D, PEX6, STXBP5L, DNAJC11, SVOPL, ZFP41, RNASEH2A, KLK8, NBPF20, OAF, EVI2B, CACNG7, THNSL2, CD72, SELENOW, NDUFS8, GCA, TIMM29, GALT, FGD4, CTNNBL1, FKBP1B, GET3,
CASK, PAPSS2, SEC23IP, EFCAB10, PIP4K2C, ARL8B, CACNA1B, SLC1A5, APPL2, SKIDA1, NMRAL1, GNG4, PMEL, ANK3, ATG4D, CAPN2, TIMMDC1, NRXN3, EGF, CCDC192, KIAA1143, COIL, ATP1A2, FRYL, PEMT,
TANK, YWHAH, PEX16, TMEM259, INIP, NPTX1, HS3ST5, PLD3, NRG1, PRTG, PRKN, SRGAP2, UQCRHL, RNF170, PRKAR1B, HECW1, RFX3, PBRM1, RRP1, MDM2, TMEM170B, EID2, GRIN2B, TPD52L1, WDR45,
MINDY2

Decreased expression (162):
ZNF678, ACSF3, ZNF395, TRDN, CCDC62, GPD1L, LEFTY2, EIF4G3, B3GALNT2, CXCL1, AP2S1, SSTR2, PCGF5, NPIPA7, ZNF619, AMPD3, APCDD1, LEP, DGKQ, ZNF263, BEGAIN, SLC39A13, MPZ, HLA-DRB1, AGFG1,
SPOCD1, BCS1L, CYB5A, MRPL38, MON1A, IMPG2, USP47, BTBD6, ELAPOR1, ODAD1, TEDC1, CCDC163, NEXMIF, FLT3LG, S1PR5, MICALL2, FAM24B, EXO5, MICAL2, ZNF174, OR2A5, LAMA3, PCDHB14, C5orf58, TNFRSF1B,
MEOX2, TSBP1, DLGAP3, RGS17, IL1A, HSD17B2, TMED2, FNIP1, GABRE, HPCA, STT3A, C3orf62, ALPL, CCSER2, MINK1, LIAS, FRMD5, FBH1, EXOSC4, RBCK1, F8A1, DEMA1, CCDC60, HACD4, EPHA1,
LSM1, MZT2A, MXI1, RIC8B, GART, PKP3, POLR2L, ZNF316, ATP5PB, ZNF460, ARHGAP6, CCNB1IP1, WDR90, DOHH, CPLANE1, SAR1A, TTLL7, MSI1, PEX1, C6orf62, CCDC97, SS18, CCR5AS, YARS1, VPS9D1,
AUNIP, TTC38, JPH4, TMEM35A, PEX11A, DISP2, GINS2, MRPL44, PRDM5, CDC73, CHMP3, CHAF1A, ZNF10, TRPM6, CTBS, ACVR1B, LRCH3, NUDT5, TMED5, ILF2, NDUFA5, CCK, ELAVL3, ARID5A, PYDC1,
ANAPC7, PCBD2, PIN1, SETD2, PPP2R3C, GSTO2, C18orf32, FEM1C, MRPL48, POLR1H, SH3BGRL, FAM110C, PLPP3, IFFO1, LRRC51, PHYHIPL, DAGLA, CLSTN3, VASN, ZNF497, CFAP70, ZNF853, AARD, MYBPHL, PLCL1,
RBM24, KCNE3, ZDHHC14, MYCN, COPG2, UBE2Z, NRK, ODAD2, EVL, MGAT1, PTDSS2, TCF19
